# Effect Insulin Transcription Pluripotent GSE136134 1

Organism: Homo sapiens
Source: Enrichr library RNAseq Automatic GEO Signatures Human
Set type: genes differentially expressed between conditions of a GEO RNA-seq study

Up-regulated or higher (250):
STK35, DCLK1, ZNF618, VEZF1, NAGPA, PDGFRB, FOXP2, DGCR8, ABCC5, PMAIP1, SRSF2, PIGW, DSE, SLC2A12, NRP2, PLEKHG2, AMOTL2, AGPAT5, SHISA2, RC3H1, BDKRB2, ABLIM1, CBX7, SOX15, RAPGEF2,
TBX22, GCLC, SEC24D, NXPH2, GRM3, RP11-686D22.3, FGF10, DUSP4, SPR, E2F3, LRRC8A, KDM2A, TSPAN2, SMCR8, SH2D3C, AJUBA, ZNF704, SIGLEC6, PCSK7, PPP4R1, TRGV9, IP6K1, DAB2, ASXL1, RTL6,
TIMP2, DENND11, ITGB8, HUNK, NFE2L3, HPGD, ARL10, TAGLN, CALHM5, GJC1, LIPH, KCND3, VCL, FGF1, ZNF488, THBS1, TSR1, SHROOM2, FAM43A, HAPSTR1, NEBL, RGL1, LPAR4, TP53BP1, MTMR1,
PARP6, OLFML2A, MAML1, GCGR, RGS5, TJP1, ADGRA3, CTC-281F24.5, MBNL2, SYNJ2, SH3RF1, PALM2AKAP2, WEE1, DAGLA, MXRA8, LHX4, ADAMTS17, EOMES, PLXNA1, PDLIM7, PIP5K1C, CICP14, SPRN, VPS9D1, SFXN5,
SYNPO, FAM133B, DSP, NLGN4X, ZFX, GALNT8, GPC4, ATP6V1C1, TRIO, VIL1, AMOTL1, F13A1, TFDP1, TSNAX, EZH2, SIPA1L3, MYO9B, ZBTB1, VGLL3, CHPF2, ACTC1, SLC4A7, SKIDA1, UHRF1, ST3GAL6,
FOXA2, TSPYL4, ARHGAP26, SLC9A7, SLC1A1, SFT2D2, MYL9, ZNF286B, ERICH5, SLC16A1, KLF3, IL17RD, AC104304.4, WDR81, TRAM2, MAPKBP1, FBXO30, PDK4, SGSM2, CENPI, RAB30, F2RL2, CHST7, GPLD1, MAP2,
RTL10, DLG5, GTF2IP4, ZNF37BP, ANTXR1, CDH5, CLIP3, CTNS, PTPN14, DAPK1, NDST1, ZBTB2, ZBTB44, PDZD2, PANX2, LRRC2, ZNF93, TNFRSF11A, BIK, OXTR, TOX3, RBP4, INSR, ATP6V0A2, NCOA5,
EMX1, IRS1, TNIK, ZDHHC20, BRINP2, AKT1S1, EIF4E3, PKD2, AGO1, MRGPRF, ABCA5, SPRY4, PCNX3, MEX3C, RP1-95L4.4, ARSB, CABLES1, CCDC74A, TGFBR3, ZSWIM4, CREBBP, PDGFB, RHOH, ROR1, GNAQP1,
FAT2, BRPF1, MYO5C, RALGAPA2, RP11-686D22.7, SOX3, LDLRAD3, MEX3D, RAB11FIP3, MCUB, DAPK3, TNMD, NT5C2, RGS9, DSC2, BNIP3P17, RP11-701H24.9, LYSMD4, PEX26, PHIP, PDE4B, OLFM1, DVL3, SLFN12, FOXP1,
BRIP1, HIVEP1, NEDD9, YPEL3, EME2, LBR, CICP27, FRZB, SRF, KLHL21, JPH2, HNMT, CAPN13, ZNF48, TEK, SPATA13, ARNT2, GJD2, FOXO3B, IRS4, SLC39A6, SLC38A1, KIF5C, ETS2, LPAR1

Down-regulated or lower (250):
ABHD14B ACAD11 ACO1 ACO2 AHSP AIP AKAP7 AKR1A1 AKR1C1 ALDH1L1 AMZ2 ANKRA2 ANKRD13C-DT AP1S1 APOBEC3D APOBEC3F ARFGAP3 ARHGAP25 ASH2L ATP2A1 ATP5F1B ATP5PD B3GNT7 B9D1 BBC3
BCL3 BLOC1S2 BMP7 BZW2 C12orf76 C1orf210 C1QTNF6 C6orf52 CACNA1F CAPN11 CCDC33 CCNA1 CCNG1 CCR10 CD1D CD79B CDHR5 CDKN1A CDX4 CEBPZOS CFAP92 CHMP2A CHST8 CKMT1A CKMT1B
CLUL1 CMBL CMC1 CNBD2 COBL COX6B1 COX8A CRABP1 CRYL1 CTB-52I2.4 CYP4F25P CYSTM1 DCAKD DEF6 DHRS11 DRD3 DUSP13B EDA2R EEIG2 EID2B EIF2B3 EIF3D EIF4A2 ELFN2 EML2
EPB41L3 F11R FA2H FAAHP1 FDXR FLOT1 FOXH1 FXYD1 FXYD5 GABRD GADD45G GALNT11 GALNT17 GALNT9 GBX2 GLS2 GNAI1 GOT1 GPC2 GPSM2 GRIK2 GRIP2 GSAP GSE1 GSTA4
GTF2E2 GYG1 H2AC6 HCST HLA-DPB2 HMGCL HPS3 HRC HRH2 HSPA4L HVCN1 IFI27L1 IFITM1 IL20RB ILDR1 INKA2 INPP5D INSYN1 JPH4 KANK3 KCNK7 KICS2 KIF2C KLF13 LAPTM5
LDB2 LGI4 LGMN LINGO1 LIPE LOXHD1 LRRC36 LYRM1 MAPK11 MDH2 MKRN1 MMAA MMP11 MND1 MRAP2 MRPL10 MRPL2 MRPL24 MRPL28 MRPS33 MVP MYCBPAP MYLIP MYO3A NBDY
NDUFAF3 NDUFS4 NDUFS7 NDUFV1 NEFL NEK3 NTPCR ODAD3 OGDHL OLFM2 PAK1 PAX3 PCDHGC5 PEX39 PFDN2 PFKM PHF7 PIP4K2A PLAAT5 PLCD1 PLEKHH3 POLH POLR2G POLR3GL PPIC
PRAP1 PRDX6 PRKAB2 PSMB9 PTTG1 RAB12 RAB4B RAB4B-EGLN2 RAD23A RBAK-RBAKDN RDM1 RETSAT RFPL2 RNF112 RNF2P1 RP11-504P24.3 RP11-544M22.13 RP11-694I15.7 RP13-726E6.2 RPS11P6 RPS27L RTN4RL2 RUMY1 RUMY2 RUSF1
SAMHD1 SAPCD2 SARS1 SAXO2 SDHA SDHAF4 SEC16B SEPSECS SEPTIN6 SEPTIN9 SERPINI1 SESN1 SHISA3 SIRT3 SLC17A7 SMC1B SNAP91 SNAPC5 SNCA SNTG1 SPATA18 SPECC1 SPMIP9 SPN SV2B
SYK SYTL1 TFAP2C THNSL2 THYN1 TLL2 TM7SF3 TMEM108 TMEM141 TMEM187 TMEM68 TNNI3 TOX TRIM22 TRIM69 TRPV4 UBASH3B UFM1 VPS28 VPS33B ZNF18 ZNF277 ZNF563 ZNF843 ZYG11A

Study: GSE136134
